# Colchicine-0.6 mg/kg in Saline-Rat-Kidney-5d

Organism: Rattus norvegicus
Source: Enrichr library DrugMatrix
Set type: genes differentially expressed in rat or human cells and tissues after a compound
Resource: https://ntp.niehs.nih.gov/drugmatrix/

Up-regulated or higher (297):
Aadat, Acadm, Acsl3, Acsl4, Acss2, Acta2, Actr10, Acy1, Adamts1, Adi1, Agxt2, Alad, Aldh3a2, Amfr, Ankib1, Ankrd13c, Anp32e, Anxa5, Arhgap18, Arl2bp, Arl6, Aspa, Atf3, Atp1b1, Atp1b3,
Atp5mc2, Atp5po, Atp6ap2, Atp6v1a, Bckdhb, Bpnt1, Bri3, Btg2, Bzw1, C10h5orf15, C17h6orf62-ps1, Calb1, Calm2, Calm3, Capn15, Ccdc47, Cd63, Cd74, Cdc42, Cdhr5, Cebpd, Cert1, Ces1c, Chd1l, Chpt1,
Cib1, Cisd1, Clcc1, Cldn3, Clk4, Cltrn, Cmpk1, Cnn3, Col4a1, Copz1, Crem, Cryz, Cux1-ps1, Cx3cl1, Cxcl10, Cxcl11, Cxcl12, Cyb5a, Cycs, Cyp2e1, Dao, Dcn, Ddc, Defb1, Depp1,
Dock8, Dpp4, Dstn, Dynll2, Echs1, Eci3, Eif3h, Eif4a1, Eif5, Esd, Etnk1, F3, Fat1, Fh, Fmc1, Fmo3, Fndc3a, Furin, Fxyd2, Fyttd1, Gabarap, Gadd45a, Galnt2, Gclm, Gem,
Gfm1, Ggh, Git2, Gldc, Glmp, Glod5, Glul, Gnb1, Gnpnat1, Gpm6a, Gss, Gsta2, Gstp1, Gstt3, Gucy1b2, Gusb, H1f0, Hadh, Herpud1, Hmga2, Hmgb1, Hmgn3, Hnmt, Hnrnpk, Hnrnpm,
Hopx, Hrg, Hsbp1, Hspe1, Id2, Ifngr1, Ifrd1, Igfbp5, Inhbe, Ipmk, Irak2, Irf2bpl, Itm2c, Ivns1abp, Jun, Kdelr2, Kiaa1191, Klc4, Klf9, Pnp, Kmo, Lamp1, LOC103690178, LOC120102456, LOC498277,
LOC690109, Lrp2, Lrpap1, Manba, Mgat3, Mgp, Minpp1, Mrfap1, Msmo1, Myh9, Nat8f3, Ndel1, Ndrg1, Ndufb10, Ndufv2, Nedd4l, Nfe2l2, Nherf1, Nid2, Nit2, Nlgn2, Npm1, Nptn, Nr2f2, Nudt4,
Odc1, Osbpl9, Pacsin2, Papss1, Pawr, Pcca, Pccb, Pck1, Pdia3, Pecr, Per1, Perp, Pgam1, Pgk1, Phb2, Pitrm1, Plpbp, Plpp3, Pmpca, Pnrc1, Pon2, Popdc2, Ppfibp1, Ppm1b, Prkar2a,
Prlr, Prps1, Psma1, Psmd2, Pttg1ip, Puf60, Rab11a, Rab29, Rack1, Rarres2, Rb1, RGD1561181, RGD1564906, Rheb, Rida, Rin2, Ripk4, Rnaset2, Rnf19a, Rnf5, Rpl10a, Rpl29, Rps19, Rps20, Rps3a,
Rps6, Rps8, RT1-Da, RT1-DMb, Samm50, Sdcbp, Sdhd, Sec11a, Serp1, Sik1, Slc17a5, Slc19a1, Slc25a3, Slc25a30, Slc30a9, Slc38a2, Slc7a12, Slco1a8, Snrpel1, Snw1, Snx3, Sod2, Sostdc1, Spcs3, Spp1,
Sptbn1, Srsf5, Ss18, St3gal6, Stmp1, Stt3b, Sub1, Tacr1, Tceal9, Tcp1, Tff3, Tfrc, Thada, Thnsl2, Timm17a, Tmed2, Tmed7, Tmem252, Tmem50a, Tmem9b, Tob2, Top1, Trak1, Tsc22d1, Tsc22d3,
Tuba1b, Tubb4b, Tubb5, Txnip, Ube2b, Umod, Upb1, Uqcrh, Use1, Uso1, Usp14, Usp2, Vdac2, Vdac3, Vim, Vmp1, Vps25, Vrk3, Wsb2, Ybx1, Ythdf3, Zfp36

Down-regulated or lower (303):
Ctdsp1, Cops9, Micos10, Abcc4, Son, Cryab, Mgst1, Wbp2, Atp5f1c, Galm, Dpp7, Ndufa5, Ankrd10, Khk, Uqcrc2, Acadl, Cstb, Ndufa3, Trappc6a, Slc27a2, Ctsl, Grhpr, Pgap6, Rps15, Ugp2,
Eef2, Nr1h3, Mpc1, Parp16, Mrpl16, Pah, Apcs, Mat2b, Lyplal1, Anapc11, Inmt, Gclc, Rps11, Espn, Krt7, Slc4a4, Fam20c, Tmem223, Folr1, Nap1l4, Rpsa, Ahcy, Laptm4b, Msrb1, Gadd45gip1,
Tpcn1, Kmt5a, Ldha, Slc6a8, Adss2, Ubqln4, Cul3, Ncbp1, Mag, Serf2, G6pc1, Ndufb8, Haao, LOC302085, Aldh6a1, Tmem183a, Lamtor4, Fst, Pts, Plbd2, Cnppd1, Rpl6, Rbp1, Palm2akap2, Naa60,
Gspt1, Cox7a2l, Tmem205, Atp2b1, Pbld1, Rrp7a, Bnip3l, S100a4, Mrps35, Hadhb, Stard10, Araf, Psme1, Snn, Mrpl17, Slc37a4, Egf, Psph, Dpy19l1, Acads, Slc16a1, Abhd17c, Rdh16, Babam2, Mterf4,
Gda, Slc7a7, Fth1, Tmlhe, LOC682217, Atp5f1a, Plekhb2, Mbd3, Lyz2, Dusp2, Sparc, Kgd4, Pxmp4, Kifc1, Tmem134, Tpra1, Gstm1, Dlg1, Rps10, Uqcc2, Ibsp, Ctsh, Tst, Akr1b1, Comt,
Fbxo9, Nrep, Pfdn5, Acadvl, Slc6a18, Rpl23, C5h1orf210, Arid2, Tgm2, Cyp4a8, Smad5, Xylb, Scnm1, Atp5f1d, Csad, Psmd4, Maf1, Sugp2, Bkgd, Camk2n1, Prxl2b, Dram2, Eif4g2, Acaa1b, Ptpa,
Kctd6, Tns1, Slc22a1, Nr0b2, Dus1l, Rpl12, Pyroxd2, Tmem256, Dio1, Psat1, Ubl3, Ndufb11, Alas2, Stat3, Mrpl45, Cmtr1, Pacc1, Sult1c2a, Slc3a2, Hexa, Katnbl1, Kcna2, PTHR1, Acat1, Ptgds,
Cox19, Ethe1, Scoc, C13h1orf115, Gars1, Degs1, Retsat, Jade1, Gpx3, Tagln2, Lamp2, Nop9, Cbx6, Dhrs1, Cxxc5, Gatm, Sdhb, Tagln, Ltap1, Arl6ip5, Selenop, Trim35, Fahd2a, Wdfy1, Park7,
Cotl1, Hand1, Fbxw5, Gamt, Mrps23, Eif2s1, Mrps33, Fam76a, Kti12, Timm13, Sytl2, Macrod1, Tsku, Cdc50a, Ndufs2, Psmb7, Prr14l, Tmem50b, Mif, Spp2, Clcnka, Ldhal1, Ndufb5, Eps8, Dpys,
Rbis, Anapc4, Lage3, Dohh, Cox7b, Pdk2, Atp6v0b, Eef1b2, Akr7a3, Higd2a, Acsm2, Dcxr, Sypl1, Crtap, Atp6v0e2, Fbp1, Pabir1, Rpp14, C18h18orf32, Mrpl15, Hspa8, Prph, Ldhb, Acaa2, Apoe,
Gbe1, Hikeshi, Cmbl, Nit1, Nnt, Calml4, Hao2, Sert1, Eif3g, Slc29a3, Slc22a18, Cln6, Lamtor2, Crb3, G3bp2, Bin3, Tpt1, Wbp11, C13h1orf116, Txn1, Mrps5, Cox14, Kmt2b, Slc22a12, Tnfsf12,
Ypel3, Ppp1ca, Slc2a5, Pklr, Mrps25, S100a16, Atp5mc3, Prodh2, Slc22a5, Tln2, Naxd, Vkorc1, Rab11b, Bsg, Uap1l1, Psmd3, Atp5mc1, Ndufs7, Cops4, Rhoc, Slc3a1, Csde1, Cops6, Sars1, Exosc5,
Fuca1, Prss8, Glb1
